# The Overlap In HD Changed Genes In Human Blood In 5 Studies PMID29652574

Organism: Mus musculus
Source: Enrichr library HDSigDB Mouse 2021
Set type: gene signatures collected for Huntington's disease research
Resource: https://www.hdinhd.org/

Genes (14):
- Abhd3 (abhydrolase domain containing 3)
- Cd302 (CD302 antigen)
- Dcakd (dephospho-CoA kinase domain containing)
- Fbxl5 (F-box and leucine-rich repeat protein 5)
- Hnrnpk (heterogeneous nuclear ribonucleoprotein K)
- Map4k1 (mitogen-activated protein kinase kinase kinase kinase 1)
- Npl (N-acetylneuraminate pyruvate lyase)
- Ptprcap (protein tyrosine phosphatase receptor type C polypeptide-associated protein)
- Rgs2 (regulator of G-protein signaling 2)
- Tsnax (translin-associated factor X)
- Unc50 (unc-50 homolog)
- Vnn1 (vanin 1)
- Wdr47 (WD repeat domain 47)
- Zc3h7a (zinc finger CCCH type containing 7 A)

Study: PMID:29652574
